# CPC006 SNGM 6H-ct-200783-10.0

Organism: Homo sapiens
Source: Enrichr library LINCS L1000 Chem Pert
Set type: genes differentially expressed after treatment with a drug or compound
Resource: https://clue.io/

Up-regulated or higher (70):
- ACSL5 (acyl-CoA synthetase long chain family member 5)
- ADRA1A (adrenoceptor alpha 1A)
- ANAPC13 (anaphase promoting complex subunit 13)
- ARID4A (AT-rich interaction domain 4A)
- ATP6V0C (ATPase H+ transporting V0 subunit c)
- ATP8B2 (ATPase phospholipid transporting 8B2)
- BAZ2A (bromodomain adjacent to zinc finger domain 2A)
- BCKDHB (branched chain keto acid dehydrogenase E1 subunit beta)
- BCL6 (BCL6 transcription repressor)
- BDH2 (3-hydroxybutyrate dehydrogenase 2)
- BTD (biotinidase)
- CACNA1G (calcium voltage-gated channel subunit alpha1 G)
- CACNA1H (calcium voltage-gated channel subunit alpha1 H)
- CCND2 (cyclin D2)
- CD44 (CD44 molecule (IN blood group))
- CDC45 (cell division cycle 45)
- CEBPZ (CCAAT enhancer binding protein zeta)
- COL11A1 (collagen type XI alpha 1 chain)
- CRELD2 (CRELD disulfide isomerase 2)
- CYP2C18 (cytochrome P450 family 2 subfamily C member 18)
- DICER1 (dicer 1, ribonuclease III)
- DUSP4 (dual specificity phosphatase 4)
- ELAC2 (elaC ribonuclease Z 2)
- FBXL12 (F-box and leucine rich repeat protein 12)
- FHL2 (four and a half LIM domains 2)
- FOXC2 (forkhead box C2)
- GNG5 (G protein subunit gamma 5)
- HINT1 (histidine triad nucleotide binding protein 1)
- HNF4G (hepatocyte nuclear factor 4 gamma)
- HOXA10 (homeobox A10)
- HROB (homologous recombination factor with OB-fold)
- HSP90B1 (heat shock protein 90 beta family member 1)
- HSPH1 (heat shock protein family H (Hsp110) member 1)
- IL27RA (interleukin 27 receptor subunit alpha)
- INVS (inversin)
- ITGB1BP1 (integrin subunit beta 1 binding protein 1)
- KDM4C (lysine demethylase 4C)
- KHK (ketohexokinase)
- LAMA1 (laminin subunit alpha 1)
- LILRB3 (leukocyte immunoglobulin like receptor B3)
- LMF1 (lipase maturation factor 1)
- LOC100507009
- MARS1 (methionyl-tRNA synthetase 1)
- MPC2 (mitochondrial pyruvate carrier 2)
- MPP3 (MAGUK p55 scaffold protein 3)
- MRPL24 (mitochondrial ribosomal protein L24)
- NR0B1 (nuclear receptor subfamily 0 group B member 1)
- NR0B2 (nuclear receptor subfamily 0 group B member 2)
- NR3C2 (nuclear receptor subfamily 3 group C member 2)
- NR4A2 (nuclear receptor subfamily 4 group A member 2)
- NUCB1 (nucleobindin 1)
- NUDT21 (nudix hydrolase 21)
- PHGDH (phosphoglycerate dehydrogenase)
- PLCB3 (phospholipase C beta 3)
- PPAN (peter pan homolog)
- PRPSAP2 (phosphoribosyl pyrophosphate synthetase associated protein 2)
- PTK2B (protein tyrosine kinase 2 beta)
- PTMA (prothymosin alpha)
- REG1CP (regenerating family member 1 gamma, pseudogene)
- RNF167 (ring finger protein 167)
- RPIA (ribose 5-phosphate isomerase A)
- RPN1 (ribophorin I)
- SLC66A2 (solute carrier family 66 member 2)
- SPDL1 (spindle apparatus coiled-coil protein 1)
- SUV39H1 (SUV39H1 histone lysine methyltransferase)
- TEAD3 (TEA domain transcription factor 3)
- TIMP2 (TIMP metallopeptidase inhibitor 2)
- ZNF586 (zinc finger protein 586)
- ZWINT (ZW10 interacting kinetochore protein)
- ZXDB (zinc finger X-linked duplicated B)

Down-regulated or lower (124):
- ACAT1 (acetyl-CoA acetyltransferase 1)
- ADGRL2 (adhesion G protein-coupled receptor L2)
- AKR1B1 (aldo-keto reductase family 1 member B)
- AKT3 (AKT serine/threonine kinase 3)
- ANPEP (alanyl aminopeptidase, membrane)
- API5 (apoptosis inhibitor 5)
- APMAP (adipocyte plasma membrane associated protein)
- APOBEC3G (apolipoprotein B mRNA editing enzyme catalytic subunit 3G)
- APOL3 (apolipoprotein L3)
- APOL5 (apolipoprotein L5)
- ARHGAP25 (Rho GTPase activating protein 25)
- ARHGAP33 (Rho GTPase activating protein 33)
- ARID5B (AT-rich interaction domain 5B)
- ARL4A (ARF like GTPase 4A)
- ARPC2 (actin related protein 2/3 complex subunit 2)
- ASAP2 (ArfGAP with SH3 domain, ankyrin repeat and PH domain 2)
- ASB4 (ankyrin repeat and SOCS box containing 4)
- ATF4 (activating transcription factor 4)
- ATP2B1 (ATPase plasma membrane Ca2+ transporting 1)
- ATP6V0A2 (ATPase H+ transporting V0 subunit a2)
- ATP6V0E1 (ATPase H+ transporting V0 subunit e1)
- AVP (arginine vasopressin)
- BCAT2 (branched chain amino acid transaminase 2)
- BCR (BCR activator of RhoGEF and GTPase)
- BNC2 (basonuclin zinc finger protein 2)
- CA4 (carbonic anhydrase 4)
- CACNG4 (calcium voltage-gated channel auxiliary subunit gamma 4)
- CAPG (capping actin protein, gelsolin like)
- CAPN10 (calpain 10)
- CAPN9 (calpain 9)
- CARMIL1 (capping protein regulator and myosin 1 linker 1)
- CAST (calpastatin)
- CBLB (Cbl proto-oncogene B)
- CCDC33 (coiled-coil domain containing 33)
- CCDC40 (coiled-coil domain 40 molecular ruler complex subunit)
- CCHCR1 (coiled-coil alpha-helical rod protein 1)
- CD209 (CD209 molecule)
- CD8B (CD8 subunit beta)
- CDC14B (cell division cycle 14B)
- CELF2 (CUGBP Elav-like family member 2)
- CEP83 (centrosomal protein 83)
- CHCHD7 (coiled-coil-helix-coiled-coil-helix domain containing 7)
- CHN2 (chimerin 2)
- CLDN7 (claudin 7)
- COPB2 (coat protein complex I subunit beta 2)
- CRB1 (crumbs cell polarity complex component 1)
- CREB1 (cAMP responsive element binding protein 1)
- CRISP1 (cysteine rich secretory protein 1)
- CRYZ (crystallin zeta)
- CTAG2 (cancer/testis antigen 2)
- CYLD (CYLD lysine 63 deubiquitinase)
- CYP11A1 (cytochrome P450 family 11 subfamily A member 1)
- CYP4F11 (cytochrome P450 family 4 subfamily F member 11)
- CYTH1 (cytohesin 1)
- DCAF8 (DDB1 and CUL4 associated factor 8)
- DDB2 (damage specific DNA binding protein 2)
- DDR2 (discoidin domain receptor tyrosine kinase 2)
- DDX19A (DEAD-box helicase 19A)
- DENR (density regulated re-initiation and release factor)
- DGCR6L (DiGeorge syndrome critical region gene 6 like)
- DPF2 (double PHD fingers 2)
- DTX2 (deltex E3 ubiquitin ligase 2)
- DUSP3 (dual specificity phosphatase 3)
- EPHX2 (epoxide hydrolase 2)
- ERG28 (ergosterol biosynthesis 28 homolog)
- ERGIC3 (ERGIC and golgi 3)
- FANCI (FA complementation group I)
- FBXW10B (F-box and WD repeat domain containing 10B)
- FUBP1 (far upstream element binding protein 1)
- GIPR (gastric inhibitory polypeptide receptor)
- GLUD2 (glutamate dehydrogenase 2)
- GTF3C2 (general transcription factor IIIC subunit 2)
- HAND2 (heart and neural crest derivatives expressed 2)
- HBB (hemoglobin subunit beta)
- HDAC6 (histone deacetylase 6)
- HEBP1 (heme binding protein 1)
- HLA-DRA (major histocompatibility complex, class II, DR alpha)
- HLF (HLF transcription factor, PAR bZIP family member)
- HLTF (helicase like transcription factor)
- HPCAL4 (hippocalcin like 4)
- HS3ST1 (heparan sulfate-glucosamine 3-sulfotransferase 1)
- IER3 (immediate early response 3)
- IGSF3 (immunoglobulin superfamily member 3)
- IQGAP1 (IQ motif containing GTPase activating protein 1)
- ITCH (itchy E3 ubiquitin protein ligase)
- KCNJ16 (potassium inwardly rectifying channel subfamily J member 16)
- MIR9-1HG (MIR9-1 host gene)
- NALF2 (NALCN channel auxiliary factor 2)
- NOP14-AS1 (NOP14 antisense RNA 1)
- OR10J1 (olfactory receptor family 10 subfamily J member 1)
- PGRMC1 (progesterone receptor membrane component 1)
- PPP2R5D (protein phosphatase 2 regulatory subunit B'delta)
- RADX (RPA1 related single stranded DNA binding protein, X-linked)
- RAI14 (retinoic acid induced 14)
- RECK (reversion inducing cysteine rich protein with kazal motifs)
- RFX5 (regulatory factor X5)
- RPL18 (ribosomal protein L18)
- RUVBL1 (RuvB like AAA ATPase 1)
- SH3BP5 (SH3 domain binding protein 5)
- SLF2 (SMC5/6 complex localization factor 2)
- SMARCA4 (SWI/SNF related BAF chromatin remodeling complex subunit ATPase 4)
- SMNDC1 (survival motor neuron domain containing 1)
- SNX13 (sorting nexin 13)
- SPAG7 (sperm associated antigen 7)
- STAT3 (signal transducer and activator of transcription 3)
- STXBP1 (syntaxin binding protein 1)
- SUGCT (succinyl-CoA:glutarate-CoA transferase)
- TAPBPL (TAP binding protein like)
- TDRD3 (tudor domain containing 3)
- TMEM230 (transmembrane protein 230)
- TMEM97 (transmembrane protein 97)
- TNFRSF21 (TNF receptor superfamily member 21)
- TP53BP1 (tumor protein p53 binding protein 1)
- TPI1 (triosephosphate isomerase 1)
- TXNL4B (thioredoxin like 4B)
- VAV3 (vav guanine nucleotide exchange factor 3)
- WASHC3 (WASH complex subunit 3)
- WSB1 (WD repeat and SOCS box containing 1)
- XBP1 (X-box binding protein 1)
- ZNF132 (zinc finger protein 132)
- ZNF148 (zinc finger protein 148)
- ZNF821 (zinc finger protein 821)
- ZNF83 (zinc finger protein 83)
- ZNF862 (zinc finger protein 862)
